Set: CYP1A1
Organism: Homo sapiens
Source: Enrichr library LINCS L1000 CRISPR KO Consensus Sigs
Set type: genes differentially expressed after knockdown, knockout, mutation or overexpression of the named gene
Resource: https://maayanlab.cloud/sigcom-lincs/#/Download

Up-regulated or higher (248):
MMP7, NAV2, ABLIM1, SLC75A1, DLK1, MKNK1, BASP1, PRSS21, PDGFC, DENND2D, CBR3, MAGED1, SRPX, LMO3, OGN, PBX1, TENT5A, SFRP1, PTP4A2, F5, NPIPB3, FGFR3, UBA1, C3, A2M,
CREG1, PGD, ACSL1, IGSF1, GPM6B, COPA, ACKR1, TKTL1, F13A1, AHNAK2, HPGD, GNAZ, TXNIP, KRT5, VAMP8, AKR1C3, NTS, SORD, MARF1, SEMA3C, GPI, FBP1, ABCC3, SERBP1, KCNK3,
ITPR1, DNAJA3, SFN, BCR, RAB22A, ARNT2, SETD5, RERE, SMARCA2, ARID4B, IRS2, CITED1, PLSCR3, TUBB, TRAPPC3, MSLN, TXLNA, ZBTB18, TNFAIP2, APOD, KRT81, SHTN1, TLE4, CPS1, EHBP1,
SNX11, SLC5A6, KIF14, KRT17, CST6, ISLR, ALDH1A1, PMEPA1, HYOU1, AKT3, HDAC1, GABRP, ITPR3, SSBP2, TPSAB1, TRIM9, MOCOS, FBLN1, SLCO1B3, SERPINA1, GATA3, CRISPLD2, VSIG4, PDK4, DEXI,
KIF1B, MANSC1, CYP1B1, KCNN4, JADE1, PER3, FBN2, DDX17, DKK1, CD163, TCIM, PPL, UBR4, ANXA5, COL15A1, UPF3A, CCP110, PDGFRL, RRAGA, NOTCH2, TPSB2, ANO1, TNFSF10, BHLHE41, P4HB,
TRIM29, SPINK1, TBX3, TACSTD2, PWP1, ZNF266, VCL, SYT1, ITGB4, S100A8, PSCA, INHBB, HEATR1, ERBB2, IGFBP5, CSF2RB, ROBO1, APLP2, RRBP1, MS4A3, GPC3, SPRED2, IKBKE, TMX4, COL4A5,
SRSF11, BTBD3, ALDH1A2, TCN1, TMEM45A, COG7, LRP4, SPOCK1, TP63, LTF, RFC5, SERPINB5, IGFBP4, CLU, TGM2, PTCH1, TGFBR2, ITGA3, GALNT7, L1CAM, SPEN, SEC16A, ELF5, DTL, HNRNPU,
SIDT2, TESC, PLEKHA5, NTRK2, SOX9, COLEC12, UAP1, EDRF1, NAP1L3, CST3, CRNKL1, ELOVL5, KRT7, SRSF4, KRT19, DCLK1, GRIA2, FIS1, TNFAIP8, SNAP25, MYBPC1, QPCT, MEOX2, BEX1, HDAC4,
PDE8B, ST3GAL5, ICMT, ALCAM, ENO2, DNAJC12, IFT122, ZNF395, RAD23B, SLC7A1, RUNX1T1, CDKN2C, TM4SF4, DEPP1, SOAT1, TBL1X, SMAD2, HGSNAT, COPS7A, AMIGO2, MCOLN1, TGFBI, S100P, CSTA, PLIN2,
FUCA1, CPA3, AHI1, ZHX2, RTN1, NCAM1, CAPNS1, GOLGA8A, PLAGL1, GNAS, AKR1B10, NFIB, LRP1, ATP9B, ALB, MTF2, SPINT2, PIN1, COL14A1, FANCL, RETSAT, CHPT1, LPGAT1

Down-regulated or lower (246):
SEL1L3, YWHAE, CALB1, TSPAN3, PLS3, TYMS, F2RL1, ADM, HSD11B2, CCN2, UBE2L6, FZD5, ZFP36, LYN, PAPSS2, SLC4A4, LSM5, VAV3, TRIP6, ACAT2, STK10, ASRGL1, NIP7, GGH, ITM2C,
ASS1, CHST2, GREM1, GDF15, HLX, ENG, MCAM, MVP, TNNT1, SERPINB1, RIDA, DUSP6, IGFBP2, ATP10B, NT5DC2, SMARCD3, PROM1, SLC39A8, TAGLN, CTSD, DIPK1A, CACNA2D2, DKK3, TNNC1, MPC1,
CLIC5, ANGPT1, FABP1, WASL, SERPINA6, PODXL, TSPAN12, CASP1, MUC2, ELOC, TPM2, WIPI1, KRT23, TOR4A, RGS4, ENC1, RTN2, TPRKB, MRPL13, EEF1E1, SELENBP1, BGN, TGFB1, REX1BD, SATB2,
FUT1, ST6GALNAC2, ENPP2, FLNC, SPATS2L, CHMP1B, OAT, MNAT1, VNN1, PPP1R15A, KLF6, CD200, LACTB2, KRT20, HPRT1, SERPINB2, HS2ST1, HMOX1, EXT1, ITGA4, NOTCH1, DEFB1, TBX2, GAS6, CITED2,
PYCARD, PLK2, NAT1, VASP, MRPS22, CXCL2, CAPN2, RBP1, PKP2, SNAI2, ANAPC13, LGALS2, STK17A, IFITM2, ST6GAL1, CA2, ALDH1A3, CYTIP, NVL, KLHL9, IFITM3, CRABP2, CLDN7, S100A6, IFITM1,
MAGEA12, CRK, TPM4, CYP1A1, CLCA4, CXCL3, FOLR1, LCN2, BEX4, ENPEP, MMP3, SPATA20, EREG, BAMBI, KLK8, EVI2A, INHBA, SLC1A1, SIGIRR, RPA3, RGCC, C1QBP, SCAND1, SLIRP, PDLIM3,
QPRT, AKAP8, PELI1, HSPA8, SGK1, HIP1, CALML4, RALA, CBS, SH2B3, COA3, ISYNA1, PLCXD1, MME, SCGB2A1, KLK10, MAGEA6, PIGP, SLC67A1, RPL26L1, POSTN, GOLT1B, PTPRC, GADD45A, NUDT9,
MAGEA3, MRPL18, UQCRC1, CCN1, CDV3, PCK1, RAB40B, TMPRSS3, HSPE1, ESR1, PHYH, NPEPL1, TMEM14A, PCLAF, COA1, RASGRP1, IFRD2, SST, AGT, LY96, CCL20, SPRY2, ANPEP, MUC16, NREP,
IL1B, RASGRP3, HSPA2, NDUFAF4, RARRES2, HSPB1, RAPGEF5, CALCRL, TIMP2, TCF21, RCN2, FSCN1, PRR5L, EDN1, G0S2, KLK5, ZDHHC4, AK1, FOSB, TCTA, CCDC51, TCL1A, SLC3A1, NFU1, LBP,
RGS5, ZNF706, FGFR4, AMOTL2, DOK5, HOXB6, CXCL1, LGALS4, TMEM126B, CCND2, PRKAR2B, CRYAB, HOMER3, MRPL12, TDO2, TFRC, ARMCX2, MMP1, CTSZ, ARHGAP4, MMP10
